Gene set: LJP006 HT29 24H-PD-0325901-1.11
Species: Homo sapiens
Database: Enrichr library LINCS L1000 Chem Pert
Set type: genes differentially expressed after treatment with a drug or compound
Resource: https://clue.io/

Up-regulated or higher (128):
- TMPRSS3 (transmembrane serine protease 3)
- FUCA1 (alpha-L-fucosidase 1)
- BCL6 (BCL6 transcription repressor)
- ALDH3B1 (aldehyde dehydrogenase 3 family member B1)
- KDM5D (lysine demethylase 5D)
- GABRP (gamma-aminobutyric acid type A receptor subunit pi)
- ELF3 (E74 like ETS transcription factor 3)
- MVP (major vault protein)
- PCCA (propionyl-CoA carboxylase subunit alpha)
- SLC4A4 (solute carrier family 4 member 4)
- VWA5A (von Willebrand factor A domain containing 5A)
- YPEL5 (yippee like 5)
- PIK3R1 (phosphoinositide-3-kinase regulatory subunit 1)
- CES1 (carboxylesterase 1)
- MUC1 (mucin 1, cell surface associated)
- PSMB8 (proteasome 20S subunit beta 8)
- PROM1 (prominin 1)
- VIM (vimentin)
- DMAC2L (distal membrane arm assembly component 2 like)
- AKR1C3 (aldo-keto reductase family 1 member C3)
- FCGBP (Fc gamma binding protein)
- CFB (complement factor B)
- CELF2 (CUGBP Elav-like family member 2)
- ERCC5 (ERCC excision repair 5, endonuclease)
- LGALS3 (galectin 3)
- HBB (hemoglobin subunit beta)
- PDZK1IP1 (PDZK1 interacting protein 1)
- PRAME (PRAME nuclear receptor transcriptional regulator)
- SCNN1A (sodium channel epithelial 1 subunit alpha)
- MAF (MAF bZIP transcription factor)
- SLC44A4 (solute carrier family 44 member 4)
- ERBB3 (erb-b2 receptor tyrosine kinase 3)
- GDF15 (growth differentiation factor 15)
- LCN2 (lipocalin 2)
- F13A1 (coagulation factor XIII A chain)
- COL11A1 (collagen type XI alpha 1 chain)
- CFI (complement factor I)
- OPTN (optineurin)
- NPC2 (NPC intracellular cholesterol transporter 2)
- MAPK1IP1L (mitogen-activated protein kinase 1 interacting protein 1 like)
- RNASET2 (ribonuclease T2)
- UCP2 (uncoupling protein 2)
- P4HA2 (prolyl 4-hydroxylase subunit alpha 2)
- SESN1 (sestrin 1)
- EIF1AY (eukaryotic translation initiation factor 1A Y-linked)
- NOTCH2NLA (notch 2 N-terminal like A)
- QPCT (glutaminyl-peptide cyclotransferase)
- SPP1 (secreted phosphoprotein 1)
- TFF1 (trefoil factor 1)
- CHI3L1 (chitinase 3 like 1)
- FOXO4 (forkhead box O4)
- REG3A (regenerating family member 3 alpha)
- VAT1 (vesicle amine transport 1)
- ERBB2 (erb-b2 receptor tyrosine kinase 2)
- RPS4Y1 (ribosomal protein S4 Y-linked 1)
- SAT1 (spermidine/spermine N1-acetyltransferase 1)
- QPRT (quinolinate phosphoribosyltransferase)
- SOX4 (SRY-box transcription factor 4)
- MAN2B1 (mannosidase alpha class 2B member 1)
- RARRES1 (retinoic acid receptor responder 1)
- RBM47 (RNA binding motif protein 47)
- IFI27 (interferon alpha inducible protein 27)
- TACSTD2 (tumor associated calcium signal transducer 2)
- SERPINA1 (serpin family A member 1)
- DUSP1 (dual specificity phosphatase 1)
- ABAT (4-aminobutyrate aminotransferase)
- MME (membrane metalloendopeptidase)
- KLHL24 (kelch like family member 24)
- FAM171A1 (family with sequence similarity 171 member A1)
- SLC34A2 (solute carrier family 34 member 2)
- TMPRSS2 (transmembrane serine protease 2)
- CHPT1 (choline phosphotransferase 1)
- DDIT4 (DNA damage inducible transcript 4)
- TSC22D3 (TSC22 domain family member 3)
- SGK1 (serum/glucocorticoid regulated kinase 1)
- WFDC2 (WAP four-disulfide core domain 2)
- CEBPA (CCAAT enhancer binding protein alpha)
- CCNG2 (cyclin G2)
- ANPEP (alanyl aminopeptidase, membrane)
- ORAI3 (ORAI calcium release-activated calcium modulator 3)
- SULT1A1 (sulfotransferase family 1A member 1)
- ALDH2 (aldehyde dehydrogenase 2 family member)
- HDAC6 (histone deacetylase 6)
- PLAU (plasminogen activator, urokinase)
- GULP1 (GULP PTB domain containing engulfment adaptor 1)
- SELENBP1 (selenium binding protein 1)
- CDKN1C (cyclin dependent kinase inhibitor 1C)
- PRSS8 (serine protease 8)
- LAMC2 (laminin subunit gamma 2)
- SNHG32 (small nucleolar RNA host gene 32)
- AOC1 (amine oxidase copper containing 1)
- REG1A (regenerating family member 1 alpha)
- KLF5 (KLF transcription factor 5)
- DECR1 (2,4-dienoyl-CoA reductase 1)
- GALNT12 (polypeptide N-acetylgalactosaminyltransferase 12)
- FOXO3 (forkhead box O3)
- IRS2 (insulin receptor substrate 2)
- TNFSF10 (TNF superfamily member 10)
- RFX5 (regulatory factor X5)
- SELENOP (selenoprotein P)
- NEAT1 (nuclear paraspeckle assembly transcript 1)
- CCNG1 (cyclin G1)
- SLC67A1 (solute carrier family 67 member 1)
- TCN1 (transcobalamin 1)
- TPP1 (tripeptidyl peptidase 1)
- LY75 (lymphocyte antigen 75)
- TRIM38 (tripartite motif containing 38)
- DDAH2 (DDAH family member 2, ADMA-independent)
- TSPYL5 (TSPY like 5)
- ZSCAN31 (zinc finger and SCAN domain containing 31)
- PHYH (phytanoyl-CoA 2-hydroxylase)
- TUBA1A (tubulin alpha 1a)
- DDX3Y (DEAD-box helicase 3 Y-linked)
- AGR2 (anterior gradient 2, protein disulphide isomerase family member)
- H1-2 (H1.2 linker histone, cluster member)
- DEFB1 (defensin beta 1)
- PBLD (phenazine biosynthesis like protein domain containing)
- OLFM4 (olfactomedin 4)
- HMOX1 (heme oxygenase 1)
- SLPI (secretory leukocyte peptidase inhibitor)
- CAPG (capping actin protein, gelsolin like)
- CP (ceruloplasmin)
- SCGB1A1 (secretoglobin family 1A member 1)
- RNASE1 (ribonuclease A family member 1, pancreatic)
- ALDOB (aldolase, fructose-bisphosphate B)
- GPX3 (glutathione peroxidase 3)
- ADH1C (alcohol dehydrogenase 1C (class I), gamma polypeptide)
- MAN1A1 (mannosidase alpha class 1A member 1)

Down-regulated or lower (99):
- ENO1 (enolase 1)
- RAD51 (RAD51 recombinase)
- GINS2 (GINS complex subunit 2)
- SUV39H1 (SUV39H1 histone lysine methyltransferase)
- MCM4 (minichromosome maintenance complex component 4)
- ATG3 (autophagy related 3)
- PLK1 (polo like kinase 1)
- MAD2L1 (mitotic arrest deficient 2 like 1)
- CTPS1 (CTP synthase 1)
- SRM (spermidine synthase)
- CSRP1 (cysteine and glycine rich protein 1)
- TRIP13 (thyroid hormone receptor interactor 13)
- EIF1AX (eukaryotic translation initiation factor 1A X-linked)
- PNO1 (partner of NOB1 homolog)
- CHEK2 (checkpoint kinase 2)
- DUSP6 (dual specificity phosphatase 6)
- ODC1 (ornithine decarboxylase 1)
- SLC29A1 (solute carrier family 29 member 1 (Augustine blood group))
- TK1 (thymidine kinase 1)
- PCNA (proliferating cell nuclear antigen)
- HMGB2 (high mobility group box 2)
- RFC2 (replication factor C subunit 2)
- BIRC5 (baculoviral IAP repeat containing 5)
- ELOVL6 (ELOVL fatty acid elongase 6)
- FOSL1 (FOS like 1, AP-1 transcription factor subunit)
- CCNF (cyclin F)
- PYCR1 (pyrroline-5-carboxylate reductase 1)
- CSE1L (chromosome segregation 1 like)
- PSPH (phosphoserine phosphatase)
- POLE2 (DNA polymerase epsilon 2, accessory subunit)
- PCLAF (PCNA clamp associated factor)
- XIST (X inactive specific transcript)
- MCM10 (minichromosome maintenance 10 replication initiation factor)
- DUSP5 (dual specificity phosphatase 5)
- CDC20 (cell division cycle 20)
- ABCE1 (ATP binding cassette subfamily E member 1)
- LPL (lipoprotein lipase)
- HSPA8 (heat shock protein family A (Hsp70) member 8)
- H2AX (H2A.X variant histone)
- TGFB1 (transforming growth factor beta 1)
- CKS1B (CDC28 protein kinase regulatory subunit 1B)
- ARHGDIA (Rho GDP dissociation inhibitor alpha)
- EIF4E (eukaryotic translation initiation factor 4E)
- CXCL9 (C-X-C motif chemokine ligand 9)
- PUM3 (pumilio RNA binding family member 3)
- HOPX (HOP homeobox)
- TMPO (thymopoietin)
- CDC6 (cell division cycle 6)
- BOP1 (BOP1 ribosomal biogenesis factor)
- MCM2 (minichromosome maintenance complex component 2)
- UPP1 (uridine phosphorylase 1)
- C1QBP (complement C1q binding protein)
- FEN1 (flap structure-specific endonuclease 1)
- DDX21 (DExD-box helicase 21)
- FABP5 (fatty acid binding protein 5)
- BGN (biglycan)
- DTL (denticleless E3 ubiquitin protein ligase adapter)
- HSPD1 (heat shock protein family D (Hsp60) member 1)
- FASN (fatty acid synthase)
- CCNA2 (cyclin A2)
- TYMS (thymidylate synthetase)
- FSCN1 (fascin actin-bundling protein 1)
- RRM2 (ribonucleotide reductase regulatory subunit M2)
- CDC25A (cell division cycle 25A)
- GUCY1A1 (guanylate cyclase 1 soluble subunit alpha 1)
- UBE2C (ubiquitin conjugating enzyme E2 C)
- SMC1A (structural maintenance of chromosomes 1A)
- POLR1G (RNA polymerase I subunit G)
- CPE (carboxypeptidase E)
- C7 (complement C7)
- THAP11 (THAP domain containing 11)
- HSP90AB1 (heat shock protein 90 alpha family class B member 1)
- YWHAE (tyrosine 3-monooxygenase/tryptophan 5-monooxygenase activation protein epsilon)
- CD52 (CD52 molecule)
- RGS5 (regulator of G protein signaling 5)
- CALR (calreticulin)
- PHLDA1 (pleckstrin homology like domain family A member 1)
- NOLC1 (nucleolar and coiled-body phosphoprotein 1)
- CDK1 (cyclin dependent kinase 1)
- NOP56 (NOP56 ribonucleoprotein)
- SYNCRIP (synaptotagmin binding cytoplasmic RNA interacting protein)
- NME1 (NME/NM23 nucleoside diphosphate kinase 1)
- FKBP1A (FKBP prolyl isomerase 1A)
- EXOSC2 (exosome component 2)
- MCM7 (minichromosome maintenance complex component 7)
- CD200 (CD200 molecule)
- EIF4EBP1 (eukaryotic translation initiation factor 4E binding protein 1)
- MYC (MYC proto-oncogene, bHLH transcription factor)
- DPH2 (diphthamide biosynthesis 2)
- THBS1 (thrombospondin 1)
- TPX2 (TPX2 microtubule nucleation factor)
- FST (follistatin)
- TIMP3 (TIMP metallopeptidase inhibitor 3)
- PAICS (phosphoribosylaminoimidazole carboxylase and phosphoribosylaminoimidazolesuccinocarboxamide synthase)
- DKK1 (dickkopf Wnt signaling pathway inhibitor 1)
- IER3 (immediate early response 3)
- MCM6 (minichromosome maintenance complex component 6)
- MCM3 (minichromosome maintenance complex component 3)
- PPAT (phosphoribosyl pyrophosphate amidotransferase)
